Gene set: CRCGN015_MCF10A.TP53.M_24H:H01
Species: Homo sapiens
Database: Harmonizome dataset Carcinogenome Chemical Perturbation Carcinogenicity Signatures
Description: 3,3'-dimethoxybenzidine.2hcl 101.47 um perturbation at 24 h in MCF10A.TP53.M (Carcinogenome)
Set type: small molecule perturbation
Association: gene-small molecule perturbation associations by differential expression of gene following small molecule perturbation
Measurement: gene expression by L1000 assay

Increased expression (116):
PCK2, MTHFD2, PYCR1, TXNRD1, AARS1, ASNS, AGR2, PRAF2, STX1A, PHGDH, GFPT1, SLC1A4, GLRX, DNAJB2, HBA1, CHAC1, CCDC92, STXBP1, HBB, PSAT1, TRIB3, SERPINE1, IER3, HMOX1, POLD4,
P4HA2, EGR1, XPOT, SQSTM1, GARS1, SSBP2, SLC7A11, CDPF1, CARS1, ZMIZ1, S100A4, SHMT2, LGMN, STUB1, ATF4, METRN, VSIG2, P4HTM, CEMIP2, GRB10, FYN, NR4A2, SPAG7, LOC128125814, EDEM1,
SCCPDH, ATP2B1, TBX2, DUSP6, SARAF, SARS1, YARS1, SLC3A2, EPRS1, NARS1, MINDY1, TRIB1, TARS1, MARS1, SHC1, CHMP4B, PMAIP1, WFS1, EGR3, IFRD1, DDIT4, TWF2, STAMBP, NEDD4, NUP133,
BNIP3L, RBKS, SPRY4, HDGFL3, GNAI2, EIF4G3, NUCB2, MLLT11, HERPUD1, ATF3, HDLBP, DLGAP3, KCTD5, INHBE, IBTK, HMGCL, COPB1, ARHGEF2, HAX1, ANO10, ATMIN, NIT1, CREG1, FUT8, WIPI1,
SKIC2, G0S2, FICD, TSTD1, P3H1, USO1, ANKRA2, VPS8, PDGFA, DYRK3, AVPI1, RTN3, CERK, CALU, COPG1, HADHB

Decreased expression (241):
DCK, KRT14, TUBB6, PSRC1, CDC45, POLE2, ADRB2, MCM3, MYBL2, YARS2, RFC2, HERC6, NUP85, GRWD1, STMN1, KIF14, SMNDC1, BIRC5, BUB1B, KIF20A, SUV39H1, YKT6, PCNA, CCDC86, GINS2,
HOXA5, MCM10, TSPAN4, DNM1L, UBE2C, FEN1, GINS3, CSK, PRR15L, CCNA2, GINS1, CDK1, CHAF1A, CCNB2, POLA2, ASF1B, HMG20B, PLK1, RFC3, CDC25A, RAD51AP1, MCM5, DSN1, EXO1, SORBS3,
NCAPH, MAD2L1, NUP93, PARP2, KIF18A, SYNE2, CENPI, MORC3, SPC25, TRIP13, TTK, KIF15, CCNF, NUDT1, TROAP, ZNF274, RAD51, ERCC6L, ZNF267, TOPBP1, CSTF2, PLSCR1, ELOVL6, CDC6, DDX11,
RPA3, DNAJC15, BID, ORC6, PYDC1, FOXM1, PRRG4, TLK2, ALDH7A1, RGS19, POLD1, CDCA8, NEIL3, MCM7, TK1, RNF167, GEMIN4, DNTTIP2, VRK1, BRCA1, BLM, ZDHHC6, KIF11, FIRRM, ZNF813,
MRPL11, GTF3C4, AURKB, CHAF1B, ASPM, DNMT1, DTL, CISH, CLDN8, FANCI, DSCC1, GNAL, PIMREG, PDSS1, OIP5, AMDHD2, NEMP1, SPDL1, TIMM8A, POLK, SINHCAF, CENPU, ZNF35, FBXO5, POLE,
GMNN, HSPB1, ATAD5, CEP55, WDR76, MCM6, DLGAP5, RBL1, CENPX, TRAIP, KIF4A, TMEM51, E2F1, BAG3, RALGDS, LRIG1, PARPBP, NUSAP1, RIPK4, ARHGAP11A, LILRB4, NOTCH1, NUP107, CEP76, FASTKD5,
CSTF1, NDC80, DCLRE1B, CDC7, NCAPG2, SHCBP1, MCMBP, CENPM, TRPM2, CHEK1, PRKAG2, PRC1, ZNF200, PSMA2, MED21, NEK2, CBR3, MCM4, EZH2, RTL10, PPP2R3C, CENPN, CIAPIN1, HACD3, BAZ1A,
STIL, KIF23, AUNIP, CORO1A, FGD2, SRSF2, TBC1D10C, FXN, ITGAE, MIS18A, HJURP, SDHAF3, HOXA4, CAMTA1, CAV1, RASGRP1, GAN, KIF18B, DEPDC1, TEDC2, AURKA, SNX10, PSMB8, TIPIN, CENPA,
SNRPA, SLC5A6, TMEM11, CCDC91, HOXD9, KRT15, LSM5, BARD1, ARHGEF10L, SLC25A10, ZNF219, CAPN1, VANGL1, TACC3, NASP, KRT13, WDHD1, MAPKAPK3, LOC124907012, PSMC3IP, MSH2, IGFBP6, BORA, ATAD2, KIFC1,
RFC4, CDCA3, RBM14-RBM4, IPO8, NDC1, PSTPIP2, MYO19, HOXA10-HOXA9, CIC, XPO4, YJU2, PBK, MYBL1, TEX30, CCNB1, TLR1
